# MARCHF2

Organism: Homo sapiens
Source: Harmonizome dataset CM4AI KOLF21J CRISPRi Gene Perturbation Atlas
Set type: gene perturbation
Association: gene-gene perturbation associations by differential expression of gene A following perturbation of gene B
Measurement: gene expression by RNA-seq

membrane associated ring-CH-type finger 2 (NCBI Entrez Gene Database, 51257)

Increased expression (300):
EGFLAM, CCNB3, TBX18, TINCR, SKOR1, MSS51, SLC16A6, COL8A2, MSC, ASB12, GABRA4, GYPB, MYCT1, TNIP3, KRT23, UNC13C, BHLHE22, LRRD1, HTR6, DNAJC5G, SLC6A3, SIGLECL1, PTX3, SPINK1, NXPH4,
TRIM17, CRB1, C1orf116, GFRA3, PON1, KCNRG, FAM221B, POSTN, RNF39, TNFSF4, SLC22A7, SLC22A6, GAD2, TLDC2, ALDH8A1, RNASE6, PCDHGA12, PCDHGA11, ST8SIA4, SOST, GHRH, PODNL1, GSTT2, CYP27B1, RAPSN,
ADAMTSL5, ABCG5, RGPD8, RGPD3, ZNF324B, CRIP1, CHL1, ATP8B4, NUDT18, HBD, CORO6, MRC1, C5orf46, SPMAP2L, KRT80, ABCC11, TMPRSS7, RDH8, BDKRB1, C10orf53, CMKLR1, OR51M1, RNF183, BEST3, PABPC1L2B,
SPAG4, S100G, VN1R1, YIPF7, GBP4, SPMIP10, FAM240C, CFAP97D2, H3-7, CFAP276, H2BW2, CCNP, DEFB131B, ALKAL1, CCDC163, LRATD1, CCN5, OTOF, REC114, ADGRG1, S1PR1, TAS2R31, ECT2L, FRMD7, SCARA5,
SYCP2, P2RY2, HABP2, CFHR3, COX4I2, TMPRSS11E, UPK3B, ABCC9, CD274, TMEM229B, PRB4, MAGEB1, TMEM11, ZIC4, PTP4A1, MEOX2, ANXA10, FCGR2A, OR8D4, HPR, VSX2, AMBP, CLEC3A, TNFRSF14, ZBTB16,
PDE6C, GALNT5, SHISA8, F2RL3, AHCTF1, SH2D4B, CPA2, CDH19, CDH15, APOC2, TRIM58, GABRR1, IRGM, DRD3, APBB1IP, LMOD3, VWA7, GLT1D1, OLFML1, CLIC5, RGS11, DNAH12, POF1B, EFCAB9, ZDHHC11B,
KCNS1, CLRN1, CXCR6, CXCR2, OR11L1, CAMK2B, ERICH6B, INHA, COL17A1, PPP1R14C, CD28, RGS8, TCAP, MOS, FLRT3, LOXHD1, ORM1, SLC25A34, PLA2G2A, MEPE, LRRN4, FKBP1C, ZNF835, BTG4, CLEC4A,
HIGD2B, CNGB3, UBE2R2, CFAP47, FSHR, AQP12B, CALR3, ARHGEF37, ZGLP1, RASL11A, B4GALNT1, CDH17, INSM1, INCA1, DAW1, NLRP14, SRRM5, OR14A2, ECM1, PDCD1, PLGLB2, SULT2B1, KPNA7, ZNF471, CMTM5,
MFSD6L, GBA3, CEACAM19, CARNS1, ADGRF4, IFITM10, PGM5, BPIFC, SYTL3, SULT1C2, ADM5, FGF10, TGM4, DAND5, BLID, C22orf15, PCDHGB4, EBF3, IL17REL, FNDC1, ALAS2, A3GALT2, C17orf107, PMP2, KCNK2,
RNF19B, IRS4, HHIP, LINC02762, NPY, LEAP2, UBE2A, RBM12, C15orf61, HSBP1L1, FERMT1, CPED1, OSTN, SLC38A12, RASA2, CNPY4, LRATD2, SLC33A2, IPMK, PMEPA1, TXNL4A, IFT25, CNOT10, UTRN, NDUFB11,
EDIL3, MAP6, CD164L2, GABRA5, PIERCE2, LRRC38, DAB2IP, CDH3, UTP14A, AK8, ZNF285, KIF2A, LPIN3, PKP1, B4GALT6, ARHGEF40, TRIM22, TOPBP1, KIF5B, DNAH11, IRAK4, YARS1, PNMA2, MRPL4, NEDD4L,
NDUFS3, RARRES2, NT5C3A, ANTXR2, ABCB7, DCAF13, MPP2, PCBP1, SLC5A6, PKIA, SAYSD1, RNGTT, MFSD1, GPATCH4, ZNF790, PIP4K2A, CLIC4, CIP2A, GRPR, SPIRE2, TRAPPC8, TRIM23, TBCA, EIF2B3, SEMA3C

Decreased expression (116):
C19orf85, EPHX4, TNFSF13, ZNF502, LYNX1, B3GALT4, CBY3, GYS2, UPP2, ANKRD44, BTBD17, NRSN1, VPS37D, CLCNKB, TLCD2, PKP3, CTRL, PNMA8C, SPATS1, CNNM1, ZNF225, PKD2L2, PRR14, SEMA3B, FBXW12,
RPL17, COL6A6, IL31RA, CYP2F1, ACHE, PCDHB14, HHIPL1, ARMCX6, SLC14A1, EPHA5, SMIM10, BAP1, CCDC73, CAGE1, B9D2, PLET1, DCLK3, CDC42EP5, FCER1G, NBPF8, ASXL3, PIK3R4, INPP5B, MPDZ, H3C6,
ENTPD4, LGALS1, ESPN, CEP43, H4C6, TMEM198, N4BP2L1, LYRM7, EID1, TBCK, AASS, SLC2A1, TSKU, FSBP, HSD11B1L, CDS2, ABHD13, ZCWPW2, BSN, TUFT1, WDR82, LAPTM4A, MARCHF4, KLHL14, NUDT22,
WIF1, LOC102723564, PAPOLG, DYNLT3, NRP1, SAXO6, UTP20, IDH2, USP40, SEC61G, DNLZ, SLC38A10, NLRP12, FIGN, APBA2, RWDD3, H4C3, ANKFY1, TSG101, ZNF571, FANCE, RPL13A, DYRK1B, HLA-DRA, PDLIM4,
ZNF780A, PDE4C, MSL1, PARN, FBLN2, ABCC1, GLOD4, BAD, FANCG, OBSL1, WWP2, CLASRP, GAS1, SLC5A10, ZBTB18, KCNMB3
